Silenced gene: UQCRFS1
Species: Homo sapiens
Database: CM4AI KOLF21J CRISPRi Gene Perturbation Atlas, Harmonizome

Up-regulated genes (188):
LAX1, MAJIN, TMEM191B, USP53, CPSF4L, MARCOL, TIGD5, HUS1B, RIN1, PLK5, SULT1A3, TNFRSF9, LTK, EPHB2, ACER3, SS18L1, C8orf74, ENDOU, AMER3, PCDHGB1, PTPRC, CPA2, MRO, YY2, DRD1,
C9orf57, NPIPA3, SCAMP3, CD160, RPEL1, NALF2, OR4N2, NEURL1, SYNGR2, RNASE11, PCDH8, JCHAIN, GLOD5, GCM2, GLYAT, COPZ2, GRAP, INSM1, CDV3, OR4D1, FGD2, NOD2, TTLL11, SCG2, PTCH1,
CELA1, LSM14B, FAM25G, DNAAF1, AVEN, TPH2, SLC13A2, FAM240C, LRRC46, LCAT, ATP2B1, NR5A1, BHLHA9, H1-6, SLC4A1, THSD8, ITGBL1, A3GALT2, HKDC1, AOC1, TLR8, CFAP299, VMA12, BCL2L15, SULT1B1,
IZUMO4, PWWP3B, SUSD2, ITPKA, MEPE, LHPP, SLC22A16, FMOD, KLHL34, CMTM4, PCDHGB4, UROC1, PIM2, SYNGR4, RP1L1, FABP12, RGCC, DNAJC8, SPOPL, RIMBP2, TMC8, CCR7, CCKAR, UGT1A8, HBG2,
RRAS, FCRLB, CTXN3, ADAMTS7, APOC2, CCDC137, ZNF98, SNAI2, MTUS2, PTHLH, TRPC7, S100B, SAG, LCNL1, LOC124900192, CHRFAM7A, ZNF518A, SIGLEC1, CARD18, SQOR, KRTAP5-2, TLE6, FAT2, SMCO3, FAM229A,
NUTM2A, METRN, DNAAF6, ACVRL1, USP29, GUCA1C, SLCO1C1, KLLN, TRPM8, RNF112, STX11, LIPH, GJB4, H2BK1, WNT10B, CEP72, C12orf56, GPRC5A, BTBD19, HSF2BP, GCSAML, COL19A1, OR51M1, TPPP, BSX,
MLC1, TRIB1, TNFRSF14, RSPRY1, OTP, GRIA2, THBD, PADI1, TCERG1, ZNF500, KCNJ16, SMIM45, CYYR1, LRG1, SST, MYH13, PTF1A, OPN4, TRPV3, OR1L6, BUB1, LY6K, PRF1, SLC2A10, YKT6,
C17orf67, MTRR, SFTA2, RASA4, SPMAP2L, F7, GPRC6A, PHOSPHO1, PLIN1, TMEM235, PAK5, MUC17, GIMAP4
